LJP009 HCC515 24H-tanespimycin-10
Homo sapiens, Enrichr library LINCS L1000 Chem Pert

Set type: genes differentially expressed after treatment with a drug or compound
Resource: https://clue.io/

Up-regulated or higher (87):
- CARMIL1 (capping protein regulator and myosin 1 linker 1)
- PLCB1 (phospholipase C beta 1)
- MIA (MIA SH3 domain containing)
- GPC3 (glypican 3)
- P4HA2 (prolyl 4-hydroxylase subunit alpha 2)
- SPP1 (secreted phosphoprotein 1)
- TTN (titin)
- APOD (apolipoprotein D)
- GLUL (glutamate-ammonia ligase)
- CASK (calcium/calmodulin dependent serine protein kinase)
- TNNC1 (troponin C1, slow skeletal and cardiac type)
- MERTK (MER proto-oncogene, tyrosine kinase)
- DKK1 (dickkopf Wnt signaling pathway inhibitor 1)
- PIR (pirin)
- RGS2 (regulator of G protein signaling 2)
- ME1 (malic enzyme 1)
- DNAJB1 (DnaJ heat shock protein family (Hsp40) member B1)
- CXCL5 (C-X-C motif chemokine ligand 5)
- EGFL6 (EGF like domain multiple 6)
- CXCL13 (C-X-C motif chemokine ligand 13)
- ABHD4 (abhydrolase domain containing 4, N-acyl phospholipase B)
- SYT1 (synaptotagmin 1)
- JMJD6 (jumonji domain containing 6, arginine demethylase and lysine hydroxylase)
- HSPH1 (heat shock protein family H (Hsp110) member 1)
- HPGD (15-hydroxyprostaglandin dehydrogenase)
- HSPB1 (heat shock protein family B (small) member 1)
- NPY1R (neuropeptide Y receptor Y1)
- GUCY1A1 (guanylate cyclase 1 soluble subunit alpha 1)
- NQO1 (NAD(P)H quinone dehydrogenase 1)
- ALDH3A1 (aldehyde dehydrogenase 3 family member A1)
- HMOX1 (heme oxygenase 1)
- KRT13 (keratin 13)
- TIMP3 (TIMP metallopeptidase inhibitor 3)
- SLC1A1 (solute carrier family 1 member 1)
- RABGAP1 (RAB GTPase activating protein 1)
- MAOB (monoamine oxidase B)
- GADD45B (growth arrest and DNA damage inducible beta)
- NEU1 (neuraminidase 1)
- ALG8 (ALG8 alpha-1,3-glucosyltransferase)
- MAGED2 (MAGE family member D2)
- MB (myoglobin)
- MYBPC1 (myosin binding protein C1)
- AGR2 (anterior gradient 2, protein disulphide isomerase family member)
- TXNL4B (thioredoxin like 4B)
- PTPRM (protein tyrosine phosphatase receptor type M)
- DNAJA1 (DnaJ heat shock protein family (Hsp40) member A1)
- MAPT (microtubule associated protein tau)
- HSPB8 (heat shock protein family B (small) member 8)
- AKR1C2 (aldo-keto reductase family 1 member C2)
- BAD (BCL2 associated agonist of cell death)
- TCIM (transcriptional and immune response regulator)
- PIK3R3 (phosphoinositide-3-kinase regulatory subunit 3)
- PYCR1 (pyrroline-5-carboxylate reductase 1)
- CDK7 (cyclin dependent kinase 7)
- MAOA (monoamine oxidase A)
- AKR1C1 (aldo-keto reductase family 1 member C1)
- MTA1 (metastasis associated 1)
- CHORDC1 (cysteine and histidine rich domain containing 1)
- MLLT11 (MLLT11 transcription factor 7 cofactor)
- BASP1 (brain abundant membrane attached signal protein 1)
- SIK1 (salt inducible kinase 1)
- VCAM1 (vascular cell adhesion molecule 1)
- CAP2 (cyclase associated actin cytoskeleton regulatory protein 2)
- MME (membrane metalloendopeptidase)
- QPRT (quinolinate phosphoribosyltransferase)
- DNAJB9 (DnaJ heat shock protein family (Hsp40) member B9)
- PPM1H (protein phosphatase, Mg2+/Mn2+ dependent 1H)
- AKR1C3 (aldo-keto reductase family 1 member C3)
- S100P (S100 calcium binding protein P)
- CRELD2 (CRELD disulfide isomerase 2)
- SERPINH1 (serpin family H member 1)
- DUSP3 (dual specificity phosphatase 3)
- XBP1 (X-box binding protein 1)
- FASN (fatty acid synthase)
- COL4A5 (collagen type IV alpha 5 chain)
- TSKU (tsukushi, small leucine rich proteoglycan)
- HSPA8 (heat shock protein family A (Hsp70) member 8)
- AMACR (alpha-methylacyl-CoA racemase)
- MAPKAPK2 (MAPK activated protein kinase 2)
- HSPA4L (heat shock protein family A (Hsp70) member 4 like)
- NEDD4L (NEDD4 like E3 ubiquitin protein ligase)
- MAGED1 (MAGE family member D1)
- BAG2 (BAG cochaperone 2)
- PRSS23 (serine protease 23)
- CASP7 (caspase 7)
- PDZK1 (PDZ domain containing 1)
- HSPA6 (heat shock protein family A (Hsp70) member 6)

Down-regulated or lower (93):
- NELL2 (neural EGFL like 2)
- RBP1 (retinol binding protein 1)
- MYBL2 (MYB proto-oncogene like 2)
- MCM4 (minichromosome maintenance complex component 4)
- RFC2 (replication factor C subunit 2)
- ARL4C (ARF like GTPase 4C)
- UBR7 (ubiquitin protein ligase E3 component n-recognin 7)
- ID2 (inhibitor of DNA binding 2)
- CENPU (centromere protein U)
- PDLIM1 (PDZ and LIM domain 1)
- CXADR (CXADR cell adhesion molecule)
- PLAAT1 (phospholipase A and acyltransferase 1)
- CDC42 (cell division cycle 42)
- MALL (mal, T cell differentiation protein like)
- KCTD12 (potassium channel tetramerization domain containing 12)
- STX1A (syntaxin 1A)
- GINS2 (GINS complex subunit 2)
- PRIM1 (DNA primase subunit 1)
- EGFR (epidermal growth factor receptor)
- MMD (monocyte to macrophage differentiation associated)
- TRIM2 (tripartite motif containing 2)
- PAQR4 (progestin and adipoQ receptor family member 4)
- HELLS (helicase, lymphoid specific)
- TUBA4A (tubulin alpha 4a)
- LIF (LIF interleukin 6 family cytokine)
- PLAAT3 (phospholipase A and acyltransferase 3)
- PRKAR2B (protein kinase cAMP-dependent type II regulatory subunit beta)
- S100A10 (S100 calcium binding protein A10)
- RFC4 (replication factor C subunit 4)
- DHFR (dihydrofolate reductase)
- SRI (sorcin)
- DEGS1 (delta 4-desaturase, sphingolipid 1)
- EZH2 (enhancer of zeste 2 polycomb repressive complex 2 subunit)
- CD24 (CD24 molecule)
- NMU (neuromedin U)
- GREM1 (gremlin 1, DAN family BMP antagonist)
- ANXA1 (annexin A1)
- MCM6 (minichromosome maintenance complex component 6)
- ID1 (inhibitor of DNA binding 1)
- EREG (epiregulin)
- LGALS3 (galectin 3)
- TFDP1 (transcription factor Dp-1)
- CDCA4 (cell division cycle associated 4)
- FANCI (FA complementation group I)
- RARRES2 (retinoic acid receptor responder 2)
- MAN1C1 (mannosidase alpha class 1C member 1)
- QPCT (glutaminyl-peptide cyclotransferase)
- LSM6 (LSM6 homolog, U6 small nuclear RNA and mRNA degradation associated)
- POLE2 (DNA polymerase epsilon 2, accessory subunit)
- ENC1 (ectodermal-neural cortex 1)
- IER5 (immediate early response 5)
- WEE1 (WEE1 G2 checkpoint kinase)
- EPHB2 (EPH receptor B2)
- CDC45 (cell division cycle 45)
- TFPI2 (tissue factor pathway inhibitor 2)
- CST6 (cystatin E/M)
- ZFPM2 (zinc finger protein, FOG family member 2)
- GINS1 (GINS complex subunit 1)
- HOPX (HOP homeobox)
- SLC43A3 (solute carrier family 43 member 3)
- PHLDA2 (pleckstrin homology like domain family A member 2)
- LOC100505650
- USP1 (ubiquitin specific peptidase 1)
- RAB31 (RAB31, member RAS oncogene family)
- MCM5 (minichromosome maintenance complex component 5)
- HK1 (hexokinase 1)
- H1-2 (H1.2 linker histone, cluster member)
- SPON1 (spondin 1)
- INAVA (innate immunity activator)
- FOSL1 (FOS like 1, AP-1 transcription factor subunit)
- TOP2A (DNA topoisomerase II alpha)
- MELK (maternal embryonic leucine zipper kinase)
- ALOX5 (arachidonate 5-lipoxygenase)
- CCND2 (cyclin D2)
- PRKCA (protein kinase C alpha)
- RUBCNL (rubicon like autophagy enhancer)
- TRIP13 (thyroid hormone receptor interactor 13)
- TMT1A (thiol methyltransferase 1A)
- GOLGA8A (golgin A8 family member A)
- THBS1 (thrombospondin 1)
- PLAT (plasminogen activator, tissue type)
- IGL (immunoglobulin lambda locus)
- PCNA (proliferating cell nuclear antigen)
- CDKN1A (cyclin dependent kinase inhibitor 1A)
- DTL (denticleless E3 ubiquitin protein ligase adapter)
- CDH3 (cadherin 3)
- MDFIC (MyoD family inhibitor domain containing)
- MUC16 (mucin 16, cell surface associated)
- DSCC1 (DNA replication and sister chromatid cohesion 1)
- AKAP12 (A-kinase anchoring protein 12)
- MCUB (mitochondrial calcium uniporter dominant negative subunit beta)
- IER3 (immediate early response 3)
- RPS6KA1 (ribosomal protein S6 kinase A1)
